SARS-BatSRBD_Day7_None_GSE50000
Homo sapiens, Harmonizome dataset GEO Signatures of Differentially Expressed Genes for Viral Infections

Study: GSE50000
Link: http://www.ncbi.nlm.nih.gov/geo/query/acc.cgi?acc=GSE50000
Set type: virus perturbation
Association: gene-virus associations by differential expression of gene following viral infection
Measurement: gene expression by microarray

Increased expression (300):
OR52D1, OR5AN1, DLG2, CALB1, OR52E8, RNF17, C17orf75, ASIP, AGXT2, DAXX, BLVRA, GRAMD1B, CDC14B, ADGRA1, ERFE, KBTBD12, EVL, AKAP3, HAPLN4, SCRT1, DOCK10, ZNF385B, F2RL2, COA5, NEB,
RIOK3, ATOH1, XRN2, GGT1, KCNK10, THOC7, PPM1H, MCM2, ACP3, SNRNP25, ORC6, STIL, ZDHHC20, BTN1A1, CMC1, THSD7B, WDR17, SLC16A14, SLITRK2, GTPBP10, PRCP, SLC30A2, GALNT14, ATG3, POLR2B,
CENPP, TMEM86B, CPZ, IL2RA, OR3A1, ERP27, AP3M2, ADAM29, KRT32, SCGN, MZT1, MMP10, IFNAR1, POLI, ZRANB3, CLCN3, FKBP15, TEC, TMEM268, CCDC83, UMODL1, IL20RB, CBLN4, UGCG, ITM2A,
RNF4, NFATC2, FANCM, CCR4, ELOVL2, SLC17A4, ITGB1, MRPS9, FYB2, RNF13, SSTR3, STX17, HIPK4, TCEAL7, IFIT1, RAPGEF6, ABCA12, ENAM, ANGEL2, FAM174A, LYG1, MSN, UBXN2B, CDC123, PPIC,
LDLRAD3, CADM1, RRM1, DCTD, LMX1A, RPS6, NEMP1, HTR2C, GPR137C, FGF13, RNF213, ST18, RAC1, TACR3, APOBEC3B, CDC25C, SLA, RIGI, LRRC8C, IHH, NIPA2, DDX50, TSGA10IP, ZNF558, OR8D4,
ITGAV, KCNA4, ATP1B3, RNF115, MAB21L1, NALCN, ZIC1, CEP192, DSN1, HRH4, SNAP29, GPHN, MYO7B, DNMT3B, ATP11B, TMEM202, CAPN8, CCL28, BPIFB4, MKRN2, CAV1, PROX1, HCRTR2, LIPM, NSL1,
OR4K15, ASRGL1, ARPP21, POP4, DHFR, RIPK2, NOBOX, TPPP2, LMBRD1, ZC3H11D, FBXO48, OR6N1, KNTC1, ELMO1, ADCY10, OR2K2, VAX2, CPSF4L, TNIP3, ERLIN2, SUMO2, EIF3E, CACNA1E, METTL14, IL10,
VRK1, C19orf81, ERVFRD-1, HAO2, TUSC3, PPP1CA, MORC3, NDC80, STXBP5, TUBE1, SPATS2, PMS2, MYO3B, NKX3-2, NTN5, RFWD3, DCLRE1B, DAG1, CENPW, G2E3, TCFL5, VPS4B, CHFR, HPS5, NFATC3,
TNIK, MASTL, NSA2, TPD52L3, FLRT1, IGBP1, SCAND1, SCAPER, PIK3R5, PKIB, ANO1, SEPTIN1, MTM1, SLC5A5, OR9G4, DONSON, OR4S2, KCNIP1, CST11, ARPC4, BIN3, ORC5, ORMDL1, SEPTIN3, MAP3K5,
HROB, IL7R, KCNAB2, FBLN5, SLC38A8, LIAS, GABRA6, PRKCD, PALS1, THEM4, RNF170, ARNT2, LXN, CREG2, RASSF5, OR4N5, ARL5C, SATB2, BORCS8, LRRC55, CFAP20DC, TMEM131L, CNOT1, CIMAP1C, NUF2,
GINS2, TCP11X2, PDE1C, NOVA1, CHAF1B, DLGAP5, MED4, DUT, ZNF367, PCDH10, ARL15, TMEM144, KLHL6, GRIN2A, SNX2, PUM2, B3GNT1, ARHGAP33, SPOCK2, RAD54B, RAB8A, ARMC10, TERB1, SNW1, FIBCD1,
CD247, ARK2C, IL23A, TRPM1, HINT3, UBR7, CHMP1A, COQ3, CRBN, ABCA13, TRIM59, PRKRA, UBE2T, RTRAF, CNGB3, POLA1, OR8H2, MUC2, GJA8, TIMELESS, IKZF1, STAT5B, SHISAL2B, FABP9, STMN1

Decreased expression (300):
LRRC15 EMC7 SPRED2 SCAP CLEC16A PSMB11 EPO CFAP126 ASZ1 LPGAT1 IFT57 LCN9 HEATR5A NHLH2 MRGPRF CXCL12 SRR NTN1 PSME3IP1 JAGN1 RIT1 ASB7 RNF216 COQ5 FGF19
RSPH4A DCTN4 PRMT2IP ASB1 NOL9 KLK15 UGT2B7 DNAI4 HAX1 FAM161B PNMA2 EVX1 LAMC3 GAPVD1 SEC31B AMPD2 COG2 B3GAT3 PTK2 MUC15 LRP1B ATG2B PSMD7 IGSF21 SLITRK3
DIP2C LHX8 PPP6R3 MRPS25 TMC3 NPAS1 FBXL2 DNHD1 ATP8B3 HOXC10 SLC6A17 SRP54 UGT2A1 OR5M1 CFAP276 CLN8 BLTP2 SEC22C KNDC1 PPFIA1 ZNF426 SLC2A9 AK7 CRHBP SVIP
DMXL1 TM2D2 GLRA3 SOX6 VPS18 GAS7 VPS51 NSMCE3 ERCC4 CDKN2AIP CCDC158 NEK9 SEC61A1 SPG11 YBEY APOA1 CMKLR2 BAALC HP1BP3 KIR3DL3 FCRL6 LENG9 IDS RAB28 LONP2
LIX1L CLXN PCDHGA9 KIRREL2 STK36 AKAP14 ZFP14 MC2R DNAAF6 LRP4 GABPB1 EMC1 KCTD15 NR2C1 CCNB3 RNF141 NDUFB2 TBC1D8 ADGRG4 RNF150 TMEM207 FBXO4 PRKAG2 C4orf36 ACAA1
ATRN ZNF780B ALKBH1 DICER1 SRI CFAP54 GABRB3 CDK7 ENAH MYO1D CAPS2 BAG3 MRPL2 KHDRBS2 KCNB2 KCNJ8 UNC45A IWS1 FAM186B IL11RA SNX11 ANAPC13 SPEF2 DUSP14 MASP2
ISM1 MRPL49 MGLL CHST11 CFAP95 FAM162A LOXL2 IL24 PFAS MORN3 KREMEN1 TJP1 CNOT4 SOCS7 ARHGEF25 CCDC60 RHPN1 EFR3A IRF1 KLK12 ACTN4 GLRA2 RANBP17 CSPP1 C19orf53
ST3GAL3 OR2AP1 PPM1L MRPL35 SYNJ2 SLCO6A1 SLC35E3 SPATA17 SSBP3 ODF2L RP1L1 SBNO1 SCRN3 PHC1 ASB13 PSMG1 PANX3 MIA3 RAB18 CWC25 TNS1 PTER SUN3 AADAT KLHL15
CFAP161 TMEM108 VMA12 LENG1 OR5K2 FBXO41 RBM27 MARCHF4 CYB5R5 TMEM64 SERPINB6 KIF13B IREB2 CA10 AFAP1 ACSL3 EPM2AIP1 GRIA1 PIPOX SLC44A5 MYCBPAP HUWE1 CACNA1G MLLT1 IPO7
KCNK6 ASTN2 UBE2Q2 KRTAP3-3 KANK1 CCDC17 SPMIP3 RAP2A C12orf60 AGPAT5 OR4E2 AIPL1 CSRP1 ENG HS3ST2 TBX10 SERPINA10 TEX2 MAFK OTUB2 SAXO2 BEST1 GET1 TAF6 AARS2
MON2 PDLIM7 GCN1 ADGRB2 SWI5 TM9SF2 MKX PPP1R37 SEC22A TTC21B NR5A1 CBFA2T3 SLC35E2B SLC35D1 CHERP TNFRSF10A MRPL34 SEC63 RNF185 NELL2 LPP EXOC2 IFFO2 LDLRAP1 RGS3
SLC6A9 TRAPPC8 NDRG3 MAP3K12 EEA1 OR5W2 SPIN1 TNFRSF8 C10orf120 NHSL1 ENKUR PDCD2 NIPA1 ZBTB11 TCF25 TRMO WSB2 DTD1 UTP4 SGCE BCL2L10 MED31 CUL9 DPM1 MS4A3
